Organism: Homo sapiens
Source: Enrichr library LINCS L1000 Chem Pert
Set type: genes differentially expressed after treatment with a drug or compound
Resource: https://clue.io/

Up-regulated or higher (88):
- FOXC2 (forkhead box C2)
- CPD (carboxypeptidase D)
- ADH5 (alcohol dehydrogenase 5 (class III), chi polypeptide)
- BEX4 (brain expressed X-linked 4)
- ALG8 (ALG8 alpha-1,3-glucosyltransferase)
- BCR (BCR activator of RhoGEF and GTPase)
- EPN2 (epsin 2)
- ADCY2 (adenylate cyclase 2)
- MPIG6B (megakaryocyte and platelet inhibitory receptor G6b)
- TGFB2 (transforming growth factor beta 2)
- ACAN (aggrecan)
- ATP1A1 (ATPase Na+/K+ transporting subunit alpha 1)
- ERLIN1 (ER lipid raft associated 1)
- ZNF148 (zinc finger protein 148)
- NR4A1 (nuclear receptor subfamily 4 group A member 1)
- CNKSR1 (connector enhancer of kinase suppressor of Ras 1)
- CYP2W1 (cytochrome P450 family 2 subfamily W member 1)
- EDA (ectodysplasin A)
- CDHR1 (cadherin related family member 1)
- ASCC3 (activating signal cointegrator 1 complex subunit 3)
- BAP1 (BRCA1 associated deubiquitinase 1)
- JUN (Jun proto-oncogene, AP-1 transcription factor subunit)
- PRPH (peripherin)
- COL1A1 (collagen type I alpha 1 chain)
- SMC1A (structural maintenance of chromosomes 1A)
- DCAF10 (DDB1 and CUL4 associated factor 10)
- ALDH1L1 (aldehyde dehydrogenase 1 family member L1)
- UBQLN2 (ubiquilin 2)
- RBM15B (RNA binding motif protein 15B)
- ALDH3A2 (aldehyde dehydrogenase 3 family member A2)
- GNS (glucosamine (N-acetyl)-6-sulfatase)
- UNC93B1 (unc-93B1 regulator of TLR signaling)
- SLC5A6 (solute carrier family 5 member 6)
- COL8A2 (collagen type VIII alpha 2 chain)
- ASRGL1 (asparaginase and isoaspartyl peptidase 1)
- UCP3 (uncoupling protein 3)
- HSD17B11 (hydroxysteroid 17-beta dehydrogenase 11)
- CAV2 (caveolin 2)
- GRID2 (glutamate ionotropic receptor delta type subunit 2)
- DYNC2LI1 (dynein cytoplasmic 2 light intermediate chain 1)
- KIF2C (kinesin family member 2C)
- SLC27A3 (solute carrier family 27 member 3)
- MNAT1 (MNAT1 component of CDK activating kinase)
- VWA7 (von Willebrand factor A domain containing 7)
- PLCE1 (phospholipase C epsilon 1)
- RRP8 (ribosomal RNA processing 8)
- ACSF2 (acyl-CoA synthetase family member 2)
- IKZF1 (IKAROS family zinc finger 1)
- NOTCH1 (notch receptor 1)
- ANP32A (acidic nuclear phosphoprotein 32 family member A)
- C2CD5 (C2 calcium dependent domain containing 5)
- OR2B2 (olfactory receptor family 2 subfamily B member 2)
- CDH3 (cadherin 3)
- FBXL12 (F-box and leucine rich repeat protein 12)
- TRAPPC3 (trafficking protein particle complex subunit 3)
- EMC7 (ER membrane protein complex subunit 7)
- AKR1C2 (aldo-keto reductase family 1 member C2)
- ADCYAP1 (adenylate cyclase activating polypeptide 1)
- ACAP1 (ArfGAP with coiled-coil, ankyrin repeat and PH domains 1)
- GTF2F1 (general transcription factor IIF subunit 1)
- APOE (apolipoprotein E)
- BCL2L14 (BCL2 like 14)
- C5 (complement C5)
- PRKAG2 (protein kinase AMP-activated non-catalytic subunit gamma 2)
- CEP72 (centrosomal protein 72)
- SNCA (synuclein alpha)
- BTF3P11 (basic transcription factor 3 pseudogene 11)
- PTPRC (protein tyrosine phosphatase receptor type C)
- ATF1 (activating transcription factor 1)
- PTK2B (protein tyrosine kinase 2 beta)
- DCAF11 (DDB1 and CUL4 associated factor 11)
- FOXRED2 (FAD dependent oxidoreductase domain containing 2)
- CCL25 (C-C motif chemokine ligand 25)
- ACTG1 (actin gamma 1)
- HNRNPH3 (heterogeneous nuclear ribonucleoprotein H3)
- DNMT3L (DNA methyltransferase 3 like)
- CEP76 (centrosomal protein 76)
- PAX4 (paired box 4)
- ECD (ecdysoneless cell cycle regulator)
- MAIP1 (matrix AAA peptidase interacting protein 1)
- REX1BD (required for excision 1-B domain containing)
- CBLL1 (Cbl proto-oncogene like 1)
- POLE2 (DNA polymerase epsilon 2, accessory subunit)
- IL22RA1 (interleukin 22 receptor subunit alpha 1)
- CDKN2D (cyclin dependent kinase inhibitor 2D)
- EPOR (erythropoietin receptor)
- CFH (complement factor H)
- CPA4 (carboxypeptidase A4)

Down-regulated or lower (76):
- ACTR5 (actin related protein 5)
- ADAMTS2 (ADAM metallopeptidase with thrombospondin type 1 motif 2)
- ADGRE3 (adhesion G protein-coupled receptor E3)
- ADRB2 (adrenoceptor beta 2)
- AHCYL2 (adenosylhomocysteinase like 2)
- AMD1 (adenosylmethionine decarboxylase 1)
- APC2 (APC regulator of Wnt signaling pathway 2)
- ARL1 (ARF like GTPase 1)
- ASTN1 (astrotactin 1)
- ATP6V1D (ATPase H+ transporting V1 subunit D)
- ATP8B4 (ATPase phospholipid transporting 8B4 (putative))
- ATXN7L1 (ataxin 7 like 1)
- AURKA (aurora kinase A)
- BCAR3 (BCAR3 adaptor protein, NSP family member)
- BCL6 (BCL6 transcription repressor)
- BDH1 (3-hydroxybutyrate dehydrogenase 1)
- CACNB1 (calcium voltage-gated channel auxiliary subunit beta 1)
- CACNG2 (calcium voltage-gated channel auxiliary subunit gamma 2)
- CAPRIN1 (cell cycle associated protein 1)
- CASK (calcium/calmodulin dependent serine protein kinase)
- CCNK (cyclin K)
- CD84 (CD84 molecule)
- CDC16 (cell division cycle 16)
- CDK7 (cyclin dependent kinase 7)
- CES3 (carboxylesterase 3)
- CHIC2 (cysteine rich hydrophobic domain 2)
- CHRNA4 (cholinergic receptor nicotinic alpha 4 subunit)
- CLDN11 (claudin 11)
- CNOT4 (CCR4-NOT transcription complex subunit 4)
- COL4A6 (collagen type IV alpha 6 chain)
- COL5A1 (collagen type V alpha 1 chain)
- COX5B (cytochrome c oxidase subunit 5B)
- COX6A1 (cytochrome c oxidase subunit 6A1)
- CRK (CRK proto-oncogene, adaptor protein)
- CTSE (cathepsin E)
- CYP1A1 (cytochrome P450 family 1 subfamily A member 1)
- DCAKD (dephospho-CoA kinase domain containing)
- DDOST (dolichyl-diphosphooligosaccharide--protein glycosyltransferase non-catalytic subunit)
- DDX3X (DEAD-box helicase 3 X-linked)
- DEGS1 (delta 4-desaturase, sphingolipid 1)
- DOT1L (DOT1 like histone lysine methyltransferase)
- DPF2 (double PHD fingers 2)
- DPY19L2P2 (DPY19L2 pseudogene 2)
- EED (embryonic ectoderm development)
- EIF4EBP1 (eukaryotic translation initiation factor 4E binding protein 1)
- EVL (Enah/Vasp-like)
- FERMT2 (FERM domain containing kindlin 2)
- FLJ11292
- FOLH1 (folate hydrolase 1)
- FXYD3 (FXYD domain containing ion transport regulator 3)
- GFI1B (growth factor independent 1B transcriptional repressor)
- GPX7 (glutathione peroxidase 7)
- GUCY1A2 (guanylate cyclase 1 soluble subunit alpha 2)
- H2AC4 (H2A clustered histone 4)
- H2AC6 (H2A clustered histone 6)
- HADHA (hydroxyacyl-CoA dehydrogenase trifunctional multienzyme complex subunit alpha)
- IGFBP6 (insulin like growth factor binding protein 6)
- IKBKE (inhibitor of nuclear factor kappa B kinase subunit epsilon)
- KNOP1 (lysine rich nucleolar protein 1)
- LAMA3 (laminin subunit alpha 3)
- LPGAT1 (lysophosphatidylglycerol acyltransferase 1)
- LYRM1 (LYR motif containing 1)
- MAPKAPK2 (MAPK activated protein kinase 2)
- NTRK2 (neurotrophic receptor tyrosine kinase 2)
- NUS1P3 (NUS1 pseudogene 3)
- PHGDH (phosphoglycerate dehydrogenase)
- PSME2 (proteasome activator subunit 2)
- RAB31 (RAB31, member RAS oncogene family)
- RECK (reversion inducing cysteine rich protein with kazal motifs)
- RFX5 (regulatory factor X5)
- RPL39L (ribosomal protein L39 like)
- SPAG7 (sperm associated antigen 7)
- STAT5B (signal transducer and activator of transcription 5B)
- TGFBR2 (transforming growth factor beta receptor 2)
- TRAM2 (translocation associated membrane protein 2)
- ZC2HC1C (zinc finger C2HC-type containing 1C)

Set: CPC011 PC3 24H-nitazoxanide-10.0
